Set: CRCGN008_HEPG2_24H:I07
Species: Homo sapiens
Database: Harmonizome dataset Carcinogenome Chemical Perturbation Carcinogenicity Signatures
Description: 1,1-dibutyl-2-oxohydrazine 21.49 um perturbation at 24 h in HEPG2 (Carcinogenome)
Set type: small molecule perturbation
Association: gene-small molecule perturbation associations by differential expression of gene following small molecule perturbation
Measurement: gene expression by L1000 assay

Increased expression (63):
CBR3 GPATCH8 ST3GAL5 INPP4B BACE2 CCL2 HERC6 STK10 EPHA3 ADRB2 MYLK IDE CDPF1 EGF CCDC85B HOXA10 APBB2 ITGAM NFATC4 CEBPD TIAM1 BPHL FLG DNAJC15 CYCS
NMU METRN LORICRIN LHFPL6 ADH5 LRRC40 CCN3 ZNF589 OMD IFIT1 LCE2B TASOR2 HSPA1A LNX1 HMG20A GARRE1 ALG6 MMP1 PSG7 BIN3 HYAL4 PAQR3 SEC61G HOXA1 PXMP4
OAS2 ISG15 EXPH5 LOC122526780 FAM3C DDX60 DHX8 GNA15 KRT2 RAB38 NDUFB11 HAL MAD1L1

Decreased expression (42):
- FBXL12 (F-box and leucine rich repeat protein 12)
- TRIB3 (tribbles pseudokinase 3)
- ZMIZ1 (zinc finger MIZ-type containing 1)
- NT5DC2 (5'-nucleotidase domain containing 2)
- DNAJB1 (DnaJ heat shock protein family (Hsp40) member B1)
- CNDP2 (carnosine dipeptidase 2)
- ABL1 (ABL proto-oncogene 1, non-receptor tyrosine kinase)
- IARS2 (isoleucyl-tRNA synthetase 2, mitochondrial)
- CD320 (CD320 molecule)
- MAP7 (microtubule associated protein 7)
- FGFR4 (fibroblast growth factor receptor 4)
- GNAS (GNAS complex locus)
- HEATR1 (HEAT repeat containing 1)
- CCNB2 (cyclin B2)
- SLC7A5 (solute carrier family 7 member 5)
- ANKRD10 (ankyrin repeat domain 10)
- CASP7 (caspase 7)
- OXA1L (OXA1L mitochondrial inner membrane insertase)
- PSMD10 (proteasome 26S subunit, non-ATPase 10)
- CARMIL1 (capping protein regulator and myosin 1 linker 1)
- NRIP1 (nuclear receptor interacting protein 1)
- CLIC4 (CLIC family member 4)
- RBM34 (RNA binding motif protein 34)
- HSPA8 (heat shock protein family A (Hsp70) member 8)
- PDIA5 (protein disulfide isomerase family A member 5)
- CYTH2 (cytohesin 2)
- PABPC1 (poly(A) binding protein cytoplasmic 1)
- CHRFAM7A (CHRNA7 (exons 5-10) and FAM7A (exons A-E) fusion)
- SENP2 (SUMO specific peptidase 2)
- DDX39A (DExD-box helicase 39A)
- GALNT2 (polypeptide N-acetylgalactosaminyltransferase 2)
- CERS2 (ceramide synthase 2)
- TRAF5 (TNF receptor associated factor 5)
- NBPF3 (NBPF member 3)
- PFDN2 (prefoldin subunit 2)
- ABCB1 (ATP binding cassette subfamily B member 1)
- GUK1 (guanylate kinase 1)
- REXO5 (RNA exonuclease 5)
- FNDC11 (fibronectin type III domain containing 11)
- RAB22A (RAB22A, member RAS oncogene family)
- HSPH1 (heat shock protein family H (Hsp110) member 1)
- TARS2 (threonyl-tRNA synthetase 2, mitochondrial)
